Organism: Homo sapiens
Source: Harmonizome dataset Carcinogenome Chemical Perturbation Carcinogenicity Signatures
Set type: small molecule perturbation
Association: gene-small molecule perturbation associations by differential expression of gene following small molecule perturbation
Measurement: gene expression by L1000 assay

Increased expression (16):
CARMIL1 CCP110 MAMLD1 E2F2 CHEK1 PPP1R13B TEX10 ABHD4 KDM5D DHRS2 IKBKE EIF1AY WDR7 ACAA1 DDX3Y GRB10

Decreased expression (16):
TUBB6 TXNDC9 UFM1 S100A8 CAB39 DNAJA3 BAG3 PPP2R5E TRAPPC3 GDF15 TUBA4A CD58 BASP1 HMG20B TCTA RAB9A

Gene list: CRCGN017_MCF10A.WT.HP_24H:F05
c.i. acid red 114 33.82 um perturbation at 24 h in MCF10A.WT.HP (Carcinogenome)
